Set: SEC23IP
Organism: Homo sapiens
Source: Harmonizome dataset CM4AI KOLF21J CRISPRi Gene Perturbation Atlas
Set type: gene perturbation
Association: gene-gene perturbation associations by differential expression of gene A following perturbation of gene B
Measurement: gene expression by RNA-seq
SEC23 interacting protein. This gene encodes a member of the phosphatidic acid preferring-phospholipase A1 family. The encoded protein is localized to endoplasmic reticulum exit sites and plays a critical role in ER-Golgi transport as part of the multimeric coat protein II complex. An orthologous gene in frogs is required for normal neural crest cell development, suggesting that this gene may play a role in Waardenburg syndrome neural crest defects. Alternatively spliced transcript variants have been observed for this gene. [provided by RefSeq, Feb 2011] (NCBI Entrez Gene Database, 11196)

Increased expression (219):
EFCAB9, ASMT, NRSN1, CYGB, CFAP65, TMPRSS12, STX11, ARG1, SYTL5, DGCR6, SLCO1C1, HLA-DOB, PCDHA1, UBE2L5, SPMIP9, ZNF831, EBF2, FGF20, CPB2, RAMACL, TPPP, LCN10, RNH1, GTF2E2, TMEM176B,
SCGB3A1, MAGEA4, CX3CL1, CYP2E1, P2RY6, TAS2R5, HLF, SLC6A18, ABCC9, CNTN6, FGF23, ZNF503, RSPH6A, CRB1, PDIA2, MYOM3, SERF1A, STRA8, BIRC7, SLC2A12, TMEM79, ETFA, SPINK14, TRUB2, GPR20,
APOA2, CIITA, PCDHB8, KIAA1671, OSGIN1, CXorf65, PERM1, OR2AG2, KCNJ9, PAX9, PRDM12, CIMAP2, H3-5, TLE7, H2BC1, GBP1, ZNF726, MYH8, ADGRG7, RHCG, DUSP8, RD3, DERPC, PLAAT4, PNMA6F,
RPS21-DT, C17orf113, GREP1, CFAP276, ARMH2, SEPTIN12, GSTT4, CABCOCO1, EEF1AKMT3, STMN4, RSPH4A, C1orf162, UQCC3, FAR1, THPO, TNFRSF19, PRB4, KLHL31, ZNF436, OR2A2, HBA2, RNF113B, SLC12A3, LMNTD2, ABCC12,
SMPX, PAPOLB, OR52K2, TSPAN8, RNF183, CDKL2, GPR83, IL1R2, SLC22A10, FNDC1, MAMLD1, TRIM55, COMP, PPP1R14C, KLK15, DCDC2B, ZNF841, KLK6, LENEP, CHRNA1, HUS1B, WFDC1, RSAD2, RGS11, CLDN34,
CSTA, POF1B, COX7B2, AQP4, AQP7, LAPTM4B, BPI, SAMD9, CALR3, SIDT1, NMBR, ZNF658, PHGR1, ABLIM3, GPR150, POU4F1, GPR149, SPATA16, MGP, SLC18A1, RBBP8NL, TMPPE, CTXN2, CFAP61, ITGB7,
TF, SMIM14, DOCK5, C7orf33, AGAP2, B4GALNT1, LHX9, SLC36A2, C2orf78, POU3F4, MSANTD1, NOS2, TRPM1, LRRC38, C10orf90, CCNO, TMPRSS15, TTC33, FRMPD1, SHISA3, MYOZ2, NLRP3, ASCL2, TMEM184A, SPDEF,
TDO2, LPAR5, C17orf107, PMP2, GBA3, BMP3, GPATCH2L, GABRD, NPIPB15, SPTBN5, NACA2, C9orf50, GAL3ST2, ACSM1, ZMYND12, GRPEL1, MIXL1, GJB5, KHDC4, EFNA4, SURF2, GJA9, AKNAD1, KRT222, TOM1L2,
ATAD3C, TNFRSF18, GOSR2, COPS8, PPA2, POU2F1, LRRC34, PRSS16, SYMPK, ZNF562, RWDD2B, DLG5, SH3YL1, PLXNA2, SH3BGRL2, LRP6, PLAUR, SIK3, PAPOLG

Decreased expression (118):
- PABPC1L2A (poly(A) binding protein cytoplasmic 1 like 2A)
- FLT3LG (fms related receptor tyrosine kinase 3 ligand)
- CACNA1F (calcium voltage-gated channel subunit alpha1 F)
- PRDM6 (PR/SET domain 6)
- CCR10 (C-C motif chemokine receptor 10)
- SLC7A7 (solute carrier family 7 member 7)
- BFSP1 (beaded filament structural protein 1)
- TMEM81 (transmembrane protein 81)
- STAB2 (stabilin 2)
- ADAM33 (ADAM metallopeptidase domain 33)
- PROKR2 (prokineticin receptor 2)
- SEC23IP (SEC23 interacting protein)
- B3GNT9 (UDP-GlcNAc:betaGal beta-1,3-N-acetylglucosaminyltransferase 9)
- NCCRP1 (NCCRP1, F-box associated domain containing)
- LRRC66 (leucine rich repeat containing 66)
- RLN1 (relaxin 1)
- SLC37A2 (solute carrier family 37 member 2)
- OVCH1 (ovochymase 1)
- ETV7 (ETS variant transcription factor 7)
- ETV1 (ETS variant transcription factor 1)
- VPREB3 (V-set pre-B cell surrogate light chain 3)
- LPA (lipoprotein(a))
- CLCNKA (chloride voltage-gated channel Ka)
- RHBDF1 (rhomboid 5 homolog 1)
- PNKP (polynucleotide kinase 3'-phosphatase)
- PPWD1 (peptidylprolyl isomerase domain and WD repeat containing 1)
- FAM86B2 (family with sequence similarity 86 member B2)
- LIPT2-AS1 (LIPT2 antisense RNA 1)
- IQCN (IQ motif containing N)
- COPS9 (COP9 signalosome subunit 9)
- MEGF10 (multiple EGF like domains 10)
- CXCL13 (C-X-C motif chemokine ligand 13)
- PIRT (phosphoinositide interacting regulator of transient receptor potential channels)
- RUNX3 (RUNX family transcription factor 3)
- MIA (MIA SH3 domain containing)
- BBS7 (Bardet-Biedl syndrome 7)
- RNASE4 (ribonuclease A family member 4)
- PLEKHG3 (pleckstrin homology and RhoGEF domain containing G3)
- RAP1GDS1 (Rap1 GTPase-GDP dissociation stimulator 1)
- ACCS (1-aminocyclopropane-1-carboxylate synthase homolog (inactive))
- CCL2 (C-C motif chemokine ligand 2)
- LMO2 (LIM domain only 2)
- NECAB2 (N-terminal EF-hand calcium binding protein 2)
- MAP3K4-AS1 (MAP3K4 antisense RNA 1)
- ANKRD33 (ankyrin repeat domain 33)
- MAPK11 (mitogen-activated protein kinase 11)
- CD177 (CD177 molecule)
- GNG2 (G protein subunit gamma 2)
- PLA2G4B (phospholipase A2 group IVB)
- CD53 (CD53 molecule)
- MEIS2 (Meis homeobox 2)
- OAZ3 (ornithine decarboxylase antizyme 3)
- EME2 (essential meiotic structure-specific endonuclease subunit 2)
- DCAF12L1 (DDB1 and CUL4 associated factor 12 like 1)
- C22orf15 (chromosome 22 open reading frame 15)
- LRRC40 (leucine rich repeat containing 40)
- WNT4 (Wnt family member 4)
- F10 (coagulation factor X)
- ABCA10 (ATP binding cassette subfamily A member 10)
- GOLGA8H (golgin A8 family member H)
- ZNF300 (zinc finger protein 300)
- ZNF843 (zinc finger protein 843)
- NRIP3 (nuclear receptor interacting protein 3)
- KLK4 (kallikrein related peptidase 4)
- IFI16 (interferon gamma inducible protein 16)
- CTSO (cathepsin O)
- TRIM58 (tripartite motif containing 58)
- TMIGD2 (transmembrane and immunoglobulin domain containing 2)
- POMT1 (protein O-mannosyltransferase 1)
- CDC40 (cell division cycle 40)
- NEIL1 (nei like DNA glycosylase 1)
- BEGAIN (brain enriched guanylate kinase associated)
- UNC50 (unc-50 inner nuclear membrane RNA binding protein)
- GTF2B (general transcription factor IIB)
- GLIPR1L1 (GLIPR1 like 1)
- CRLF2 (cytokine receptor like factor 2)
- SPATA45 (spermatogenesis associated 45)
- CLEC11A (C-type lectin domain containing 11A)
- PIK3R5 (phosphoinositide-3-kinase regulatory subunit 5)
- DCAF1 (DDB1 and CUL4 associated factor 1)
- MRPL55 (mitochondrial ribosomal protein L55)
- SH2D2A (SH2 domain containing 2A)
- TMEM185A (transmembrane protein 185A)
- ATG101 (autophagy related 101)
- MAPK8 (mitogen-activated protein kinase 8)
- TBCD (tubulin folding cofactor D)
- NOL12 (nucleolar protein 12)
- CALHM6 (calcium homeostasis modulator family member 6)
- PLEKHN1 (pleckstrin homology domain containing N1)
- ACAD11 (acyl-CoA dehydrogenase family member 11)
- FGF19 (fibroblast growth factor 19)
- PBX1 (PBX homeobox 1)
- C11orf58 (chromosome 11 open reading frame 58)
- ADAM11 (ADAM metallopeptidase domain 11)
- SLCO1A2 (solute carrier organic anion transporter family member 1A2)
- PRH1-TAS2R14 (PRH1-TAS2R14 readthrough)
- PDE2A (phosphodiesterase 2A)
- ABCF3 (ATP binding cassette subfamily F member 3)
- CEBPZ (CCAAT enhancer binding protein zeta)
- RBM15 (RNA binding motif protein 15)
- LRRFIP2 (LRR binding FLII interacting protein 2)
- RASIP1 (Ras interacting protein 1)
- PLIN5 (perilipin 5)
- MASTL (microtubule associated serine/threonine kinase like)
- POLRMT (RNA polymerase mitochondrial)
- TMEM178A (transmembrane protein 178A)
- HAUS7 (HAUS augmin like complex subunit 7)
- IGSF9B (immunoglobulin superfamily member 9B)
- TPBG (trophoblast glycoprotein)
- ZC3H4 (zinc finger CCCH-type containing 4)
- CHCHD2 (coiled-coil-helix-coiled-coil-helix domain containing 2)
- STRAP (serine/threonine kinase receptor associated protein)
- ALDH2 (aldehyde dehydrogenase 2 family member)
- DDT (D-dopachrome tautomerase)
- GSTCD (glutathione S-transferase C-terminal domain containing)
- SYT1 (synaptotagmin 1)
- TIPE1 (TNF alpha induced protein 8 like 1)
- CLCN6 (Cl-/H+ antiporter 6)
